Organism: Mus musculus
Source: BioGRID ORCS
Library: Teichmann Retroviral Mouse Genome-wide CRISPR Knockout Library (CRISPRn, knockout, Cas9)
Format: Pool, positive selection
Genes scored: 17447
Analysis: Z-score
Hit criterion: Score.3 (FDR) < 0.06
Study: Belk JA (2022), PMID 35750052

Hits (99):
- Cd3d (CD3 antigen, delta polypeptide): Z-score 21.1
- Cd3e (CD3 antigen, epsilon polypeptide): Z-score 19.9
- Fermt3 (fermitin family member 3): Z-score 19.4
- Lcp2 (lymphocyte cytosolic protein 2): Z-score 16.9
- Zap70 (zeta-chain (TCR) associated protein kinase): Z-score 16.5
- Tln1 (talin 1): Z-score 16.2
- Cd3g (CD3 antigen, gamma polypeptide): Z-score 15.1
- Itgav (integrin alpha V): Z-score 14.5
- Cd247 (CD247 antigen): Z-score 13.6
- Wdr82 (WD repeat domain containing 82): Z-score 13.2
- Lat (linker for activation of T cells): Z-score 12.1
- Pggt1b (protein geranylgeranyltransferase type I, beta subunit): Z-score 12.1
- Itgb3 (integrin beta 3): Z-score 11.8
- Actr8 (ARP8 actin-related protein 8): Z-score 11
- Spcs3 (signal peptidase complex subunit 3 homolog (S. cerevisiae)): Z-score 10.3
- Sec63 (SEC63 homolog, protein translocation regulator): Z-score 9.63
- Eif4g2 (eukaryotic translation initiation factor 4, gamma 2): Z-score 9.44
- Ino80 (INO80 complex subunit): Z-score 9.22
- Fas (Fas cell surface death receptor): Z-score 8.88
- Lck (lck proto-oncogene, Src family tyrosine kinase): Z-score 8.84
- Plcg1 (phospholipase C, gamma 1): Z-score 8.59
- Sec62 (SEC62 homolog, preprotein translocation): Z-score 8.56
- Mideas (mitotic deacetylase associated SANT domain protein): Z-score 8.3
- Ino80b (INO80 complex subunit B): Z-score 8.29
- Ppat (phosphoribosyl pyrophosphate amidotransferase): Z-score 8.05
- Actb (actin, beta): Z-score 7.97
- Mtor (mechanistic target of rapamycin kinase): Z-score 7.64
- Mbnl1 (muscleblind like splicing regulator 1): Z-score 7.51
- Arid1a (AT-rich interaction domain 1A): Z-score 7.2
- B4galnt1 (beta-1,4-N-acetyl-galactosaminyl transferase 1): Z-score 7.04
- Hdac1 (histone deacetylase 1): Z-score 6.98
- Virma (vir like m6A methyltransferase associated): Z-score 6.93
- Romo1 (reactive oxygen species modulator 1): Z-score 6.9
- Cstf3 (cleavage stimulation factor, 3' pre-RNA, subunit 3): Z-score 6.8
- Cstf1 (cleavage stimulation factor, 3' pre-RNA, subunit 1): Z-score 6.61
- Itpk1 (inositol 1,3,4-triphosphate 5/6 kinase): Z-score 6.59
- Actr5 (ARP5 actin-related protein 5): Z-score 6.57
- Dnttip1 (deoxynucleotidyltransferase, terminal, interacting protein 1): Z-score 6.52
- Wdr33 (WD repeat domain 33): Z-score 6.44
- B3galt4 (UDP-Gal:betaGlcNAc beta 1,3-galactosyltransferase, polypeptide 4): Z-score 6.43
- Pdcl (phosducin-like): Z-score 6.25
- Rer1 (retention in endoplasmic reticulum sorting receptor 1): Z-score 6.2
- Prkcsh (protein kinase C substrate 80K-H): Z-score 6.06
- Dpy30 (dpy-30, histone methyltransferase complex regulatory subunit): Z-score 6.04
- Arpc4 (actin related protein 2/3 complex, subunit 4): Z-score 5.97
- Spcs2 (signal peptidase complex subunit 2 homolog (S. cerevisiae)): Z-score 5.96
- Brd1 (bromodomain containing 1): Z-score 5.96
- Fbxw7 (F-box and WD-40 domain protein 7): Z-score 5.92
- Strap (serine/threonine kinase receptor associated protein): Z-score 5.88
- Slc33a1 (solute carrier family 33 (acetyl-CoA transporter), member 1): Z-score 5.84
- Tmed10 (transmembrane p24 trafficking protein 10): Z-score 5.81
- Ddx6 (DEAD-box helicase 6): Z-score 5.79
- Grap2 (GRB2-related adaptor protein 2): Z-score 5.75
- Bola3 (bolA family member 3): Z-score 5.75
- Rpgrip1 (retinitis pigmentosa GTPase regulator interacting protein 1): Z-score 5.7
- Trip12 (thyroid hormone receptor interactor 12): Z-score 5.66
- Glrx5 (glutaredoxin 5): Z-score 5.64
- Yme1l1 (YME1-like 1 (S. cerevisiae)): Z-score 5.63
- Itk (IL2 inducible T cell kinase): Z-score 5.55
- Cstf2 (cleavage stimulation factor, 3' pre-RNA subunit 2): Z-score 5.55
- Gpi1 (glucose-6-phosphate isomerase 1): Z-score 5.54
- Huwe1 (HECT, UBA and WWE domain containing 1): Z-score 5.51
- Timm13 (translocase of inner mitochondrial membrane 13): Z-score 5.4
- Uap1 (UDP-N-acetylglucosamine pyrophosphorylase 1): Z-score 5.37
- Wasf2 (WASP family, member 2): Z-score 5.36
- Tnfrsf1b (tumor necrosis factor receptor superfamily, member 1b): Z-score 5.31
- Dpm3 (dolichyl-phosphate mannosyltransferase polypeptide 3): Z-score 5.29
- Smarcd2 (SWI/SNF related BAF chromatin remodeling complex subunit D2): Z-score 5.23
- Dyrk1a (dual-specificity tyrosine phosphorylation regulated kinase 1a): Z-score 5.22
- Tmed2 (transmembrane p24 trafficking protein 2): Z-score 5.18
- Sec61b (SEC61 translocon subunit beta): Z-score 5.17
- Atp5f1b (ATP synthase F1 subunit beta): Z-score 5.16
- Seh1l (SEH1-like (S. cerevisiae): Z-score 5.15
- Apbb1ip (amyloid beta precursor protein binding family B member 1 interacting protein): Z-score 5.14
- Rbm15 (RNA binding motif protein 15): Z-score 5.14
- Lims1 (LIM and senescent cell antigen-like domains 1): Z-score 5.12
- Wtap (WT1 associating protein): Z-score 5.11
- Tmem253 (transmembrane protein 253): Z-score 5.09
- Trp53 (transformation related protein 53): Z-score 5.05
- Smarcb1 (SWI/SNF related BAF chromatin remodeling complex subunit B1): Z-score 5.03
- H13 (histocompatibility 13): Z-score 5.01
- Kdm6a (lysine (K)-specific demethylase 6A): Z-score 5.01
- Nup42 (nucleoporin 42): Z-score 4.96
- Acly (ATP citrate lyase): Z-score 4.91
- Naa30 (N(alpha)-acetyltransferase 30, NatC catalytic subunit): Z-score 4.88
- Vav1 (vav guanine nucleotide exchange factor 1): Z-score 4.86
- Lamtor1 (late endosomal/lysosomal adaptor, MAPK and MTOR activator 1): Z-score 4.86
- Ints6 (integrator complex subunit 6): Z-score 4.85
- Ganab (alpha glucosidase 2 alpha neutral subunit): Z-score 4.82
- Tpi1 (triosephosphate isomerase 1): Z-score 4.8
- Atp5f1a (ATP synthase F1 subunit alpha): Z-score 4.79
- Smarcc1 (SWI/SNF related BAF chromatin remodeling complex subunit C1): Z-score 4.78
- Fnta (farnesyltransferase, CAAX box, alpha): Z-score 4.77
- Calr (calreticulin): Z-score 4.74
- Smarca4 (SWI/SNF related, matrix associated, actin dependent regulator of chromatin, subfamily a, member 4): Z-score 4.73
- Eif2s3x (eukaryotic translation initiation factor 2, subunit 3, structural gene X-linked): Z-score 4.72
- Atp5f1d (ATP synthase F1 subunit delta): Z-score 4.69
- Aldoa (aldolase A, fructose-bisphosphate): Z-score 4.68
- Zfp217 (zinc finger protein 217): Z-score -5.84

Screen: Regulation of T cell exhaustion in CD8+ T s (primary-derived), Chronic T cell stimulation
Hit genes with a positive z-score are enriched in chronically stimulated T cells as opposed to acutely stimulated T-cells
Cells: CD8+ T s (primary-derived) (Regulatory T cell)
Setup: Other, 10 Days, Chronic T cell stimulation
Phenotype: cell proliferation
